# BRD-K08799216_pelitinib_MCF10A_24_h_0.04_um

Organism: Homo sapiens
Source: Harmonizome dataset LINCS L1000 CMAP Signatures of Differentially Expressed Genes for Small Molecules
Set type: small molecule perturbation
Association: gene-small molecule associations by differential expression of gene following small molecule perturbation
Measurement: gene expression by L1000 assay

Increased expression (127):
1060P11.3, ABHD4, ACKR3, ACSL5, AHNAK, AKR1B10, AKR1C1, AKR1C2, APOL1, ASPN, ATF3, ATP2B4, BST2, BTG1, C1R, C1RL, C1S, C3, CAPN1, CBLB, CEACAM5, CFB, CFD, CLU, CMAHP,
COL1A1, COL1A2, COL21A1, COL3A1, CTSD, CYP4B1, DCN, DDR1, DNAJB2, EFNA1, EGFL6, EPHX1, F13A1, FBLN1, FGF9, FGG, GAA, GATA3, GLUL, GOLGA8A, GOLGA8B, GOLGB1, GPNMB, GPX2, GSN,
H2AC6, H2BC5, HCAR3, HILPDA, HPGD, ID2, IFI27, IFI44L, IFITM1, IGBP1, IGFBP5, ISG15, KLF4, KLHL24, KRT19, KRT8, LETMD1, LGALS3BP, LTBP1, LUM, MAOA, MATN2, METRN, MME, MUC1,
MXI1, MXRA5, NBPF10, NEAT1, NEBL, NRN1, NUPR1, ORAI3, PAN2, PDCD4, PLAAT4, PSAP, PTN, PVALB, RAB25, RARRES1, RASSF2, RCN1, RIPOR2, RSRP1, RUNX1T1, S100P, SCD, SCNN1A, SCPEP1,
SELENOP, SERPINF1, SH3YL1, SPINK1, SPINT1, SPTSSA, SRPX, STS, SULT1A1, SULT1A2, SVEP1, SYBU, SYNE2, TENT5A, TMPRSS4, TMT1A, TRAM2, TRIM22, TSC22D3, UBXN4, WDR45, WDTC1, WFDC2, XIST, YPEL5,
ZBTB16, ZIC1

Decreased expression (125):
- ACAA2 (acetyl-CoA acyltransferase 2)
- AK1 (adenylate kinase 1)
- ANP32E (acidic nuclear phosphoprotein 32 family member E)
- ANXA3 (annexin A3)
- ASPM (assembly factor for spindle microtubules)
- ATAD2 (ATPase family AAA domain containing 2)
- AURKA (aurora kinase A)
- BIRC5 (baculoviral IAP repeat containing 5)
- BUB1 (BUB1 mitotic checkpoint serine/threonine kinase)
- CCNA2 (cyclin A2)
- CCNB2 (cyclin B2)
- CCND1 (cyclin D1)
- CCNF (cyclin F)
- CDC20 (cell division cycle 20)
- CDC25A (cell division cycle 25A)
- CDC6 (cell division cycle 6)
- CDCA3 (cell division cycle associated 3)
- CDCA4 (cell division cycle associated 4)
- CDK1 (cyclin dependent kinase 1)
- CDKN3 (cyclin dependent kinase inhibitor 3)
- CENPA (centromere protein A)
- CENPN (centromere protein N)
- CENPU (centromere protein U)
- CEP55 (centrosomal protein 55)
- CKS1B (CDC28 protein kinase regulatory subunit 1B)
- CSE1L (chromosome segregation 1 like)
- CXCL1 (C-X-C motif chemokine ligand 1)
- CYP1B1 (cytochrome P450 family 1 subfamily B member 1)
- DBF4 (DBF4-CDC7 kinase regulatory subunit)
- DLGAP5 (DLG associated protein 5)
- DNAJC9 (DnaJ heat shock protein family (Hsp40) member C9)
- DONSON (DNA replication fork stabilization factor DONSON)
- DTL (denticleless E3 ubiquitin protein ligase adapter)
- DUSP4 (dual specificity phosphatase 4)
- DUSP6 (dual specificity phosphatase 6)
- EIF4E (eukaryotic translation initiation factor 4E)
- EIF4EBP1 (eukaryotic translation initiation factor 4E binding protein 1)
- ETV5 (ETS variant transcription factor 5)
- EXOSC9 (exosome component 9)
- FEN1 (flap structure-specific endonuclease 1)
- FOSL1 (FOS like 1, AP-1 transcription factor subunit)
- GAL (galanin and GMAP prepropeptide)
- GINS1 (GINS complex subunit 1)
- GINS2 (GINS complex subunit 2)
- GTSE1 (G2 and S-phase expressed 1)
- H4C3 (H4 clustered histone 3)
- HBEGF (heparin binding EGF like growth factor)
- HJURP (Holliday junction recognition protein)
- HMGA2 (high mobility group AT-hook 2)
- HMGB2 (high mobility group box 2)
- HMMR (hyaluronan mediated motility receptor)
- IER3 (immediate early response 3)
- IFRD2 (interferon related developmental regulator 2)
- KIF14 (kinesin family member 14)
- KIF20A (kinesin family member 20A)
- KPNA2 (karyopherin subunit alpha 2)
- LBR (lamin B receptor)
- MAD2L1 (mitotic arrest deficient 2 like 1)
- MALL (mal, T cell differentiation protein like)
- MAMLD1 (mastermind like domain containing 1)
- MAP7 (microtubule associated protein 7)
- MCM10 (minichromosome maintenance 10 replication initiation factor)
- MCM2 (minichromosome maintenance complex component 2)
- MCM4 (minichromosome maintenance complex component 4)
- MCM5 (minichromosome maintenance complex component 5)
- MCM6 (minichromosome maintenance complex component 6)
- MYBL2 (MYB proto-oncogene like 2)
- NAV3 (neuron navigator 3)
- NCAPG (non-SMC condensin I complex subunit G)
- NDC80 (NDC80 kinetochore complex component)
- NEIL3 (nei like DNA glycosylase 3)
- NEK2 (NIMA related kinase 2)
- NETO2 (neuropilin and tolloid like 2)
- NPTX2 (neuronal pentraxin 2)
- NPY (neuropeptide Y)
- NT5E (5'-nucleotidase ecto)
- PARP2 (poly(ADP-ribose) polymerase 2)
- PBK (PDZ binding kinase)
- PCNA (proliferating cell nuclear antigen)
- PDE4B (phosphodiesterase 4B)
- PHLDA1 (pleckstrin homology like domain family A member 1)
- PHLDA2 (pleckstrin homology like domain family A member 2)
- PLAT (plasminogen activator, tissue type)
- PLEKHM1 (pleckstrin homology and RUN domain containing M1)
- PLK1 (polo like kinase 1)
- PLK4 (polo like kinase 4)
- POLE2 (DNA polymerase epsilon 2, accessory subunit)
- PRC1 (protein regulator of cytokinesis 1)
- PRPF4 (pre-mRNA splicing tri-snRNP complex factor PRPF4)
- PSPH (phosphoserine phosphatase)
- PTTG1 (PTTG1 regulator of sister chromatid separation, securin)
- RFC2 (replication factor C subunit 2)
- RFC3 (replication factor C subunit 3)
- RFC5 (replication factor C subunit 5)
- RRM1 (ribonucleotide reductase catalytic subunit M1)
- RRM2 (ribonucleotide reductase regulatory subunit M2)
- SACS (sacsin molecular chaperone)
- SERPINE2 (serpin family E member 2)
- SHCBP1 (SHC binding and spindle associated 1)
- SMC2 (structural maintenance of chromosomes 2)
- SMC4 (structural maintenance of chromosomes 4)
- SPC25 (SPC25 component of NDC80 kinetochore complex)
- SPDL1 (spindle apparatus coiled-coil protein 1)
- SPRY2 (sprouty RTK signaling antagonist 2)
- SPRY4 (sprouty RTK signaling antagonist 4)
- STEAP1 (STEAP family member 1)
- TACC3 (transforming acidic coiled-coil containing protein 3)
- TM4SF1 (transmembrane 4 L six family member 1)
- TMEM158 (transmembrane protein 158)
- TMPO (thymopoietin)
- TNC (tenascin C)
- TNNT1 (troponin T1, slow skeletal type)
- TOP2A (DNA topoisomerase II alpha)
- TPX2 (TPX2 microtubule nucleation factor)
- TSPAN4 (tetraspanin 4)
- TUBB6 (tubulin beta 6 class V)
- TUBG1 (tubulin gamma 1)
- TYMS (thymidylate synthetase)
- UBE2C (ubiquitin conjugating enzyme E2 C)
- UGCG (UDP-glucose ceramide glucosyltransferase)
- UPP1 (uridine phosphorylase 1)
- VIM (vimentin)
- VRK1 (VRK serine/threonine kinase 1)
- YKT6 (YKT6 vesicular SNARE protein)
- ZWINT (ZW10 interacting kinetochore protein)
